FAM8A1
Homo sapiens, CM4AI KOLF21J CRISPRi Gene Perturbation Atlas, Harmonizome

Up-regulated genes (228):
UNC45B, HNRNPA0, B3GNT8, KMO, CYP4B1, KLK11, ZNF705D, KIRREL2, PITX2, FOXC2, DCHS2, AKR7L, ARMH2, YIPF7, ARRB1, QRFP, TDRD9, HRCT1, INHBB, PPP2R5E, RGSL1, FAM131A, XKR3, IL17B, MYADML2,
TRIM7, SLC9A3, SSMEM1, SHBG, C5orf22, OR11A1, AQP1, CFAP100, EDN3, NTRK1, ZACN, PIWIL1, NANOS2, SDS, ADAM33, LAMB4, SLA2, SERINC4, SLC10A3, ENTPD7, NCF1, KISS1R, LRRC38, ARMC12, FAM222A,
DYDC1, TXNDC8, RAD50, PRM1, PCDHGA7, CLEC2A, HSD3B7, RGCC, CCL24, PHLPP2, LINGO4, H1-8, ZNF189, OR13A1, RNF215, MAGEA12, TTC36, SLC30A2, STMN4, GOLGA6A, NEMP2, CD80, KHDC3L, CYP4A22, ABCA10,
OR10G4, PPEF1, PRR15L, PRG2, RAB7B, HTR1A, NOTO, KLK1, CPSF4L, CIDEC, PCDHB11, MSRB2, RNF183, NCR3, ZNF132, STING1, MLN, DLK2, DLL4, ABI3, LMX1B, NMBR, MAPK11, HAO2, EVPLL,
MS4A18, SPDYE11, TPSB2, LOC112694756, PRTG, ABCC11, PLA2G6, DNAH12, OTUD7A, RASGRP3, SERPINB4, USH1G, PRDM12, TMEM215, ACTR5, PPP1R3G, IQCK, CIMIP3, GDF9, SGTB, KASH5, HIBADH, NPPB, ABCA4, GOLGA8R,
SYNPO2L, DCST1, PSG3, PCARE, PITPNM2, RAB6D, UBE2L5, PCDHGB4, SLC2A2, ANKRD1, TBX22, CCN5, LYZL6, CDC20B, TACR2, SCARB2, SASH1, ATOH8, NEU3, GALNT5, LPAR5, PRR18, LMTK2, ZNF577, EMILIN2,
GHRH, MAGEB3, CRYGN, NRIP1, PCDHGB2, TSEN15, IFITM5, LPO, GUCY1A1, GGT6, SPNS3, IFI16, LCN15, PCDH15, SLC6A13, NPBWR1, CABCOCO1, FRMPD1, NPIPA9, SLC22A10, SPSB1, PTHLH, C11orf91, ZNF625, ARHGAP36,
IRX4, SPATA9, SPAG6, TSNAXIP1, GABRP, DNAJC5G, SRL, CHRNA10, ZNF679, DUXB, GPR75, UBE2U, IKZF4, SYNGR4, FN3KRP, DUS2, SMIM22, SGCG, MYOM2, AMER3, SLC6A17, DHRS13, ELOA2, NOS2, WWP1,
AMN, LOC124900192, MNX1, SLCO1B3, ACP4, CEACAM20, ACY3, TLR8, SIX2, HRH4, LBR, PHF24, ENDOU, CTLA4, CEMP1, SNTN, NT5C1B, AKR7A3, PNLDC1, LAIR1, NWD1, MTMR11, PRSS55, EXOC6, SPATA31H1,
CCDC197, HBZ, PRRX1
